Organism: Homo sapiens
Source: Enrichr library LINCS L1000 Chem Pert
Set type: genes differentially expressed after treatment with a drug or compound
Resource: https://clue.io/

Up-regulated or higher (144):
CPM, WDR45, OLFM4, QPRT, SLC67A1, GSDMB, MXI1, SEPHS2, CAMK2N1, ALDH1A1, ST6GALNAC2, CTSA, UCP2, IGBP1, C1orf54, WIPI1, YPEL5, HSPA1A, FADS2, HPGD, FTH1, REEP1, SAT1, ATP1A2, VDAC1,
PLCB4, VAT1, GOLGA8A, DEFB1, TST, IDH1, MAGED2, ALDH2, FCGRT, KLHL24, SULT1C2, TSC22D3, CCNG2, RPS4Y1, VEGFA, MYH10, AOC1, AMACR, ACKR3, PSMB8, FOXO4, SLC35E2B, EIF1AY, SESN1, PIK3R1,
F13A1, DAB2, CLIC5, NUPR1, KDM5D, PBXIP1, CALML4, SEMA6A, PROS1, WLS, ARMCX3, ANXA4, GLS, FUCA1, EFNA1, CLCA1, RSRP1, CYFIP2, CFB, PRUNE2, RETREG1, ITM2C, ARMCX1, SOX4, SH3YL1,
PHYH, LAMP2, DDAH2, SCD, NFAT5, HSD17B4, GNA15, PCBP2, SELENBP1, TPP1, BNIP3L, MVP, TMPRSS2, SNAP23, PRR15L, MAF, PTPRK, SC5D, CTSS, GOLPH3L, DECR1, PBLD, ASAH1, KDM3A, CAT,
CDH1, DDX3Y, DDX17, TRPM4, CES1, CDH17, IFI6, CITED2, H2BC5, LY75, PPIC, FABP3, H2AC6, TTC3, ORAI3, ERBB3, SLC1A1, TXNIP, CALCOCO1, PIK3IP1, MME, WDTC1, CXADR, SH3BGRL, MKNK2,
KRT20, MSMO1, IDS, TMC5, BEX1, GSTZ1, QPCT, SYNE2, COX7A1, ALDH5A1, MAOA, SLC3A1, SUCLG2, INSIG1, PROM1, ZKSCAN1, RPL31, TNNC1, BEX4

Down-regulated or lower (138):
ANP32E ASF1B ASPM AURKA AURKB BIRC5 BOP1 BUB1 BUD23 BYSL C1QBP CCL19 CCNA2 CD320 CDC20 CDC25A CDC45 CDC6 CDCA3 CDCA4 CDCA8 CDK1 CDKN2A CDKN3 CENPA
CENPU CEP55 CHEK1 CHEK2 CKS1B COTL1 CSE1L CSTA CTNNAL1 CXCL10 CXCL9 DBF4 DDX21 DDX39A DKK1 DPH2 DTL ECT2 EREG EZH2 FAM216A FBL FEN1 FJX1 FOSL1
FOXM1 FSCN1 FST GAL GINS1 GINS2 H2AX HJURP HPRT1 HSPA14 ID1 IER3 IFRD2 IL13RA2 KIF18B KIF20A LBR LMNB2 LOC388796 LOXL1 LTF MAD2L1 MCM10 MCM2 MCM3
MCM4 MCM5 MCM7 MELK MRPS2 MRTO4 MYBL2 NCAPG NDC1 NME1 NOLC1 NOP16 NPM3 NR2F1 NUP210 ODC1 PAICS PAX5 PBK PHLDA1 PHLDA2 PLK1 PNO1 POLE3 POSTN
PPAT PRC1 PRMT1 PRPF4 PSRC1 PTGS2 PTTG1 RAD51 RANBP1 RFC3 RRM2 RRS1 SEH1L SHCBP1 SKP2 SNRPB SRM SUV39H1 SYNCRIP TACC3 TIMP3 TM4SF1 TMEM158 TMPO TOP2A
TPX2 TRBC1 TRIP13 TSPAN4 TTK UBE2C UBE2S UCHL1 UCK2 VRK1 WARS1 XIST YKT6

Set: LJP005 HT29 24H-SB590885-3.33
